# A-CA-04-2009(H1N1)_0Hour_23935999_GSE47962

Organism: Homo sapiens
Source: Harmonizome dataset GEO Signatures of Differentially Expressed Genes for Viral Infections
Set type: virus perturbation
Association: gene-virus associations by differential expression of gene following viral infection
Measurement: gene expression by microarray

Increased expression (300):
RASGRP1, PHYH, UBE2Z, CEBPZ, NECAP1, NFKBIE, FGFR1OP2, BCL2A1, TRMT13, SERPINF1, ARID5B, SH3BGRL2, BIRC3, NFIL3, ATP5MC1, CWC22, GLRX2, HNRNPA0, ANXA9, TSC22D1, CTSC, NUP58, ZNF641, RPF2, GCNA,
RASGRF1, SLC25A37, CD40, RCHY1, KIF2A, ZFYVE27, SDC4, TRAPPC6A, PMS2P4, CWC25, MRPL33, EIF4A3, POLR1H, EHD1, PMS2P5, EGLN2, SUGP2, LARP7, ASRGL1, ZFC3H1, VHL, ZC3H12C, SNRPA1, SNU13, CEMIP2,
BTG3, MAD2L1BP, PSMC6, NOC3L, PTGES, STX8, B4GALT5, ESRRA, RASSF1, SNRNP27, GTF2H1, DDX21, FBXO33, C1D, CD82, ARID4B, DUSP6, SLC25A51, GOPC, ARL5B, POLR3D, ARSJ, CLEC2D, ITPKC, PDCD5,
MC1R, ZUP1, WDR89, SH2B3, SULT1A1, TRAF3, MOB3C, NFE2L3, ALKBH2, NCK1, SPG7, C6orf58, RPL3, DHRS13, ACO1, CMC2, POFUT4, IGBP1, BIRC2, IER3, SEC24A, NKX3-1, RAB24, AHSA2P, EBLN2,
RHOV, GPR143, SFT2D1, PQBP1, ZBTB10, DIABLO, BKGD, ANKRD12, IRF1, PTPRG, BLVRB, ZMYND11, CX3CL1, MAK16, KCNJ2, ZCCHC8, TANK, RTKN, LSM10, STK38L, LEO1, CLK2, GCC1, PNRC1, NAA25,
HILPDA, IRF3, GCA, SMG1, MTMR8, ERP29, STAT5A, PATJ, SLC11A2, MAFF, ADGRA3, TRAPPC2B, TNFSF15, TMEM161B, CXCL1, SLFN5, IL6ST, WHAMM, ANP32A-IT1, LAMTOR3, UBTD2, LYN, LTB, PMVK, OR2A20P,
GAMT, ARHGEF2, TBC1D24, CLK4, NDUFS3, VEGFA, RBM25, CDC42EP2, SULT1A4, ZNF322, AFG2B, BTAF1, EOLA2, RAB3IP, CYP2C19, LRP12, SUZ12, PCBP4, NDUFAF7, KCTD20, SECISBP2, ACADM, MXD3, YJU2B, KANSL1-AS1,
TSPAN31, NCOA7, PRPF38B, ICAM3, POU5F1P4, RSRC2, RLIG1, ADAM8, FAM220A, HNRNPU, ALOX12P2, MTFP1, NEU1, IL20, NAPEPLD, ZC3H15, REL, DEDD2, PLAU, HINT3, KCNK5, MKKS, MTIF2, NFKBID, TMEM128,
PABPC1L, SLC16A7, CXCL2, NCKAP5, AAMP, DPP7, ARFGAP3, PRKAR2B, VPS18, ARHGAP32, PPWD1, ZKSCAN1, EED, MED13, ING5, KLHL25, OPRD1, RBPJ, ATP6AP2, ZNF202, SERPINB1, SGPP2, ALAS1, SENP5, BID,
NFAT5, RGPD2, EIF1B, ZBED8L, CFLAR, NR4A2, ZCCHC10, PAWR, RABGEF1, SEMA4C, CHCHD7, SLC15A4, MTHFD2, ARL1, NIPA2, PPP1R12C, PHKG2, GFPT2, NDUFB6, NFKBIA, TRIM69, SLC1A5, LEAP2, SCARA3, GNL2,
PNMA8B, PPP2R5B, BSDC1, POLK, UFM1, TWIST1, RBM28, TLCD3A, CDKN1B, MINDY2, LIG3, ETS1, NPC1, S100PBP, FCN3, ZNF250, ETV6, SLC12A2, STAP2, TUBD1, CBX6, CDC40, UAP1, ZMYM5, JMJD1C,
ANKLE2, UPF3B, ITGA2, XPNPEP1, FBXO38, ALKBH8, LRRC1, SPTY2D1, CLK3, SAV1, ARAP2, CYC1, SLC33A2, RALGDS, TENT5A, CCDC57, RAB9A, ANTXR1, UBE2D1, SCML1, PRDM10, ROBO3, RIPK2, MAIP1, KIN

Decreased expression (300):
PPP3CB, UBTF, HPS4, POP7, GNAI1, SH3BGRL3, LOXL3, ZDHHC24, GPR137B, CDCA4, GABPB1-AS1, ANAPC1, ZNF414, TET3, SUPT4H1, TESK1, CMSS1, PITX1, PEX11B, LOC100287590, ZFAND2A, RNF26, DAB2IP, RCOR1, TFDP2,
UBE2D2, ZNF502, TRIM41, TRAM1L1, ZBTB24, RBM19, CARD6, ALG10B, ZNF551, DNMT3A, ATG13, ALKBH4, NDUFA7, PRMT2IP, TBCC, EIF6, PTDSS1, ZNF777, XKR8, UQCRQ, CALM3, FXYD3, SLC38A1, NHP2, STON2,
TCEAL8, NEURL2, YTHDF2, ALG9, BUB3, CDH3, LINC00667, INTS12, ZNF559, PLIN1, LINC00526, FBXO7, USP22, PDSS2, CHPF2, DOLK, ISCA2, MED15, ZSCAN20, NDUFB4, PIP4K2B, EIF3B, CAD, JPT1, ETAA1,
IFFO2, CYB5R1, PDSS1, PARP2, SUV39H2, MFSD6L, DCAF7, NR2C2AP, PIP4P1, PRADC1, ZNF383, EFR3A, COG8, BAG6, MAX, SAC3D1, ADAM21, WRN, HMGB2, RPL23, DHX37, RBBP6, SPEN-AS1, SPTLC3, GRK2,
TNS4, POLG, GTF2H3, COL16A1, PLSCR3, UBE2L3, ARHGEF18, UQCRFS1, HELQ, POLR2K, ACBD6, SGSM1, ATP13A1, DPH2, FRAT2, SHFL, VTI1A, PRMT6, BEX3, MAPKAPK2, PLPP5, GOLGA1, ZIK1, PMM2, ADCK5,
RNF187, LOC729887, SLC5A6, TTC32, ZYX, DHFR2, DYRK1A, ZNF398, SELENOH, DEF8, CSE1L, FKBPL, SYDE2, ANAPC4, PSMD9, CDC16, PIP4K2A, VPS37B, CDPF1, RNF139, SKA2, UROD, AMFR, C19orf12, CNOT6,
RBCK1, ATP11C, AVEN, ADNP, SLBP, HPS6, H2AJ, ZC3HAV1, KLF13, CNPY2, PIGM, NEDD4L, YDJC, MRPS12, LIMS3, MEN1, KLF9, TRIM59, TXNDC11, RPTOR, DUSP22, DEPP1, EIF3D, MON1A, UBE2E3,
SLC35F2, EMC1, WDR37, MXRA5, TIMM13, VKORC1L1, SLC18B1, SNHG11, CASC3, RASAL2, TBC1D14, DHX35, LOC100506031, ANKRD13A, ESRP1, LANCL2, BRCA1, SAMD4A, CSNK2B, TOE1, TRIM34, CLN3, ATP5PD, PSME3, KDM2B,
TSPYL4, OXLD1, MRPS18C, LGALS9, HRAS, AMMECR1, SNTA1, TUBA1B, TTLL11, CCDC106, RABIF, AP2B1, DDX28, AP2S1, PGPEP1, INTS6-AS1, CCDC12, ARMH3, ZBTB45, TIGD6, DCTN2, NEBL, SIGMAR1, LAMTOR5, FHIP1B,
SLC7A6OS, RTEL1, FAHD1, RTL8A, BAG5, DDI2, TMEM18, LOC100133616, PLP2, SNAP47, YJU2, DUSP10, IKZF5, B3GLCT, CHD8, CLPP, JMJD4, RASSF10, GORASP1, WASHC2A, CA5BP1, THAP11, COL4A5, FUT8-AS1, ACADVL,
PARK7, ATOSA, PPP2R5D, SHC4, GPATCH3, TMEM208, ISL1, LOC401127, C17orf100, EFTUD2, ZNF200, SNAPC3, WDR5, MIS12, RC3H2, MSI2, ATP6V1C1, INO80, EAF2, TOMM6, RELCH, ELMO3, ATPAF2, GTF3C6, EMC4,
SS18L2, SEPTIN8, PCDHGB2, SYTL1, NR1D2, SIN3B, COPZ1, SMARCAD1, HGS, DDB1, PCNA, MRPL51, SNX5, TUBAL3, MUC4, MRPS2, NCS1, FANCM, PLCG1, ASPNAT, PATZ1, LOC100130744, TSEN34, FBXO9, SNAPIN

Study: GSE47962
Link: http://www.ncbi.nlm.nih.gov/geo/query/acc.cgi?acc=GSE47962
